Organism: Homo sapiens
Source: Harmonizome dataset NIBR DRUG-seq U2OS MoA Box Gene Expression Profiles
Set type: drug perturbation
Association: gene-drug perturbation associations by differential expression of gene following drug perturbation
Measurement: gene expression by RNA-seq

Increased expression (3):
- FAM124B (family with sequence similarity 124 member B)
- COX6A1 (cytochrome c oxidase subunit 6A1)
- ERG (ETS transcription factor ERG)

Gene set: BF-08-RW47_1uM
Dose=1uM, N,N-dimethyl-2-(5-phenyl-1H-indol-3-yl)ethanamine, HTR1D agonist;5-HT1D Agonists targeting HTR1D (Novartis, 44211916)
Link: https://pubchem.ncbi.nlm.nih.gov/compound/44211916
